# BRD-A19248578_L5288-1MG_PHH_24.0_h_10.0_um

Organism: Homo sapiens
Source: Harmonizome dataset LINCS L1000 CMAP Signatures of Differentially Expressed Genes for Small Molecules
Set type: small molecule perturbation
Association: gene-small molecule associations by differential expression of gene following small molecule perturbation
Measurement: gene expression by L1000 assay

Increased expression (11):
MAN2A1, LCN2, ACKR3, AGT, HP, ZNF217, 1060P11.3, PBX3, RGCC, MCCC2, HMGCS2

Decreased expression (22):
GABRP BEX1 COL3A1 PSPH EZH2 CCND1 DDX3Y KRT19 KRT5 NPY1R CCNA2 TUSC3 RPL37A EIF1AY LUM RPS11 CPM SLIRP PROM1 NR0B1 CDC20 KRT14
